Organism: Homo sapiens
Source: Harmonizome dataset Carcinogenome Chemical Perturbation Carcinogenicity Signatures
Set type: small molecule perturbation
Association: gene-small molecule perturbation associations by differential expression of gene following small molecule perturbation
Measurement: gene expression by L1000 assay

Increased expression (97):
- MCOLN1 (mucolipin TRP cation channel 1)
- SNAP25 (synaptosome associated protein 25)
- UBQLN2 (ubiquilin 2)
- ZW10 (zw10 kinetochore protein)
- INTS3 (integrator complex subunit 3)
- ID2 (inhibitor of DNA binding 2)
- PLEKHJ1 (pleckstrin homology domain containing J1)
- FUT1 (fucosyltransferase 1 (H blood group))
- RUNDC3A (RUN domain containing 3A)
- HLA-DRA (major histocompatibility complex, class II, DR alpha)
- NSG2 (neuronal vesicle trafficking associated 2)
- RTN2 (reticulon 2)
- HS3ST2 (heparan sulfate-glucosamine 3-sulfotransferase 2)
- PCMTD2 (protein-L-isoaspartate (D-aspartate) O-methyltransferase domain containing 2)
- SYN1 (synapsin I)
- NIF3L1 (NGG1 interacting factor 3 like 1)
- STMN2 (stathmin 2)
- YTHDF1 (YTH N6-methyladenosine RNA binding protein F1)
- KLHDC2 (kelch domain containing 2)
- TWIST1 (twist family bHLH transcription factor 1)
- THOC1 (THO complex subunit 1)
- SV2B (synaptic vesicle glycoprotein 2B)
- ZMAT4 (zinc finger matrin-type 4)
- PUS3 (pseudouridine synthase 3)
- TIMM17B (translocase of inner mitochondrial membrane 17B)
- NEFM (neurofilament medium chain)
- CENPE (centromere protein E)
- HAND1 (heart and neural crest derivatives expressed 1)
- C1QB (complement C1q B chain)
- CCNB2 (cyclin B2)
- RBFOX1 (RNA binding fox-1 homolog 1)
- HBA1 (hemoglobin subunit alpha 1)
- WARS2 (tryptophanyl tRNA synthetase 2, mitochondrial)
- P2RX5 (purinergic receptor P2X 5)
- STAC (SH3 and cysteine rich domain)
- SLC17A7 (solute carrier family 17 member 7)
- GPR37 (G protein-coupled receptor 37)
- ADH7 (alcohol dehydrogenase 7 (class IV), mu or sigma polypeptide)
- ST6GALNAC5 (ST6 N-acetylgalactosaminide alpha-2,6-sialyltransferase 5)
- GTPBP3 (GTP binding protein 3, mitochondrial)
- SCAMP5 (secretory carrier membrane protein 5)
- GOLGA6L9 (golgin A6 family like 9)
- ZNF318 (zinc finger protein 318)
- POPDC3 (popeye domain cAMP effector 3)
- TRMT61B (tRNA methyltransferase 61B)
- EPHX3 (epoxide hydrolase 3)
- C1QA (complement C1q A chain)
- SYT1 (synaptotagmin 1)
- HLA-DRB1 (major histocompatibility complex, class II, DR beta 1)
- SCN3B (sodium voltage-gated channel beta subunit 3)
- NPTX1 (neuronal pentraxin 1)
- VCPKMT (valosin containing protein lysine methyltransferase)
- MAD2L1 (mitotic arrest deficient 2 like 1)
- MFAP4 (microfibril associated protein 4)
- CTNNA2 (catenin alpha 2)
- GABRE (gamma-aminobutyric acid type A receptor subunit epsilon)
- CEP72 (centrosomal protein 72)
- KCNK3 (potassium two pore domain channel subfamily K member 3)
- GNG3 (G protein subunit gamma 3)
- SLIT2 (slit guidance ligand 2)
- ISL1 (ISL LIM homeobox 1)
- RAPGEF5 (Rap guanine nucleotide exchange factor 5)
- ICE2 (interactor of little elongation complex ELL subunit 2)
- RIMBP2 (RIMS binding protein 2)
- PTPRN (protein tyrosine phosphatase receptor type N)
- MRTFB (myocardin related transcription factor B)
- TSEN2 (tRNA splicing endonuclease subunit 2)
- TAGLN3 (transgelin 3)
- PARP6 (poly(ADP-ribose) polymerase family member 6)
- SCG3 (secretogranin III)
- DNAAF5 (dynein axonemal assembly factor 5)
- PNPLA6 (patatin like domain 6, lysophospholipase)
- HACD3 (3-hydroxyacyl-CoA dehydratase 3)
- WDR91 (WD repeat domain 91)
- PLPPR4 (phospholipid phosphatase related 4)
- PER1 (period circadian regulator 1)
- CTSC (cathepsin C)
- TTLL7 (tubulin tyrosine ligase like 7)
- APLNR (apelin receptor)
- PELO (pelota mRNA surveillance and ribosome rescue factor)
- AP3B2 (adaptor related protein complex 3 subunit beta 2)
- YOD1 (YOD1 deubiquitinase)
- ADAMTSL3 (ADAMTS like 3)
- WDR73 (WD repeat domain 73)
- LMAN1 (lectin, mannose binding 1)
- POGLUT2 (protein O-glucosyltransferase 2)
- IARS2 (isoleucyl-tRNA synthetase 2, mitochondrial)
- ANAPC10 (anaphase promoting complex subunit 10)
- WDR3 (WD repeat domain 3)
- RYR1 (ryanodine receptor 1)
- SRSF8 (serine and arginine rich splicing factor 8)
- STIMATE (STIM activating enhancer)
- NEMF (nuclear export mediator factor)
- CDC7 (cell division cycle 7)
- SLC68A1 (solute carrier family 68 member 1)
- TPP2 (tripeptidyl peptidase 2)
- TMA16 (translation machinery associated 16 homolog)

Decreased expression (74):
PLK1, COG2, MSMO1, DNM1L, COG7, YARS2, CRK, BASP1, AKIRIN1, STXBP2, TRAPPC3, EIF3I, ECI2, CDPF1, CLOCK, PEF1, KAT7, MED21, MSN, MCM3, NPPA, MINDY1, TNFRSF10C, BORCS6, PLEKHB1,
TRIM68, SH3BGRL3, RESF1, VWA1, S100A3, FLNB, SULT1A2, SERGEF, STK38L, SCYL3, TAF1, DYSF, COG4, TRMT5, RBM42, TM7SF3, HMGN2, ACOX2, CHMP4B, MAST4, CANT1, HDAC1, TNFRSF12A, RELB, ORAI3,
SUN2, PLIN3, PNRC1, ARF3, RHOC, MECR, PHACTR4, KIFBP, IL2RG, TBC1D13, MKRN2, ITGA5, PLA2G15, RNF2, HIF1A, TRAFD1, PRKRIP1, ERGIC2, ZNF274, PPP1R8, DHTKD1, STAP2, ZNF593, CHMP6

Set: CRCGN015_MCF10A.WT.HP_24H:P03
acedapsone 10.92 um perturbation at 24 h in MCF10A.WT.HP (Carcinogenome)
